# CPC006 A549 6H-np-001236-40.0

Organism: Homo sapiens
Source: Enrichr library LINCS L1000 Chem Pert
Set type: genes differentially expressed after treatment with a drug or compound
Resource: https://clue.io/

Up-regulated or higher (52):
ASRGL1, CDH3, XK, KRT10, APOBEC3G, PROS1, NTRK2, NRSN2, HLTF, IFI44L, ARPC2, NOS3, HEBP1, HOMER2, TRIM13, HSPG2, CCDC81, MAP2K2, MELK, NBR1, BTBD3, ACTN4, CNOT8, NCR3, NOC2L,
ABAT, APMAP, ATP6V1C1, CNOT3, CDC14B, C5, CCDC91, TANC2, TMEM230, GCLC, RPAP1, ZXDB, ESR1, PTK2B, NRTN, ITGA2, CASP1, HLA-DRA, ARID3B, HLF, ZNF287, DDX31, CBLL1, KCNJ12, NPAS1,
MTMR7, ADH5

Down-regulated or lower (23):
- GRK6 (G protein-coupled receptor kinase 6)
- CCDC59 (coiled-coil domain containing 59)
- DPYD (dihydropyrimidine dehydrogenase)
- KIF14 (kinesin family member 14)
- ATG3 (autophagy related 3)
- C2 (complement C2)
- ADCY2 (adenylate cyclase 2)
- GPATCH8 (G-patch domain containing 8)
- CLTB (clathrin light chain B)
- ADK (adenosine kinase)
- LINC01565 (long independently transcribed non-coding RNA 1565)
- CASP6 (caspase 6)
- LAMP5 (lysosome associated membrane protein 5)
- SYK (spleen associated tyrosine kinase)
- ZNF91 (zinc finger protein 91)
- RAB11B (RAB11B, member RAS oncogene family)
- XBP1 (X-box binding protein 1)
- PPWD1 (peptidylprolyl isomerase domain and WD repeat containing 1)
- CHMP1B (charged multivesicular body protein 1B)
- ABCF2 (ATP binding cassette subfamily F member 2)
- ARID5B (AT-rich interaction domain 5B)
- CUL4B (cullin 4B)
- ARHGAP25 (Rho GTPase activating protein 25)
